Set: endoxifen GSE43702 mcf7:363
Species: Homo sapiens
Database: Enrichr library MCF7 Perturbations from GEO
Study: GSE43702
Set type: genes differentially expressed in MCF7 cells after a perturbation
Resource: http://www.ncbi.nlm.nih.gov/geo/

Up-regulated or higher (292):
ABTB1, ACP7, ADCY1, AGR2, AHSA2P, AKAP1, AKR1C3, AMIGO1, ANKDD1A, ANKRD40, AP2A2, APMAP, ARF6, ARHGEF15, ASB10, B3GNT3, B9D1, BBC3, BBOX1, BCL6B, BEND5, BHLHE40, BLMH, BMAL2, C17orf67,
C19orf73, C1QTNF2, C7, CABLES1, CAPN13, CAVIN1, CBARP, CCN1, CCN2, CCT5, CDIPT, CEACAM5, CELSR2, CHMP7, CHODL, CHP1, CLDN4, CLNS1A, CRTC2, CUL9, CWF19L1, CXCL9, CYP26B1, DCHS1, DDB2,
DELEC1, DHRS13, DHRS2, DLG5, DLL1, DLX3, DMWD, DNAI1, DUSP2, DUSP5, DYNC1H1, EDA2R, EGR1, EGR2, EIF1AD, ELF3, EPHA2, ERMP1, ETS2, EXOG, FAM167A, FAM53A, FBXO42, FJX1, FLNB,
FOS, FOSB, FOSL2, FOXC1, FOXO4, FUT1, GABARAPL2, GADD45B, GADD45G, GAST, GDF15, GNG3, GPAT4, GPD1, GPKOW, GPRC5A, GPSM3, H1-2, H2AC6, H2BC14, H2BC21, H3-3B, H3C4, H3C7, H4C14,
HDAC11, HES1, HEY2, HNRNPA1P33, HNRNPA3P1, HSPB8, HUWE1, IER2, IER3, IGBP1, IGFBP3, IGFBP4, IGFBP5, INHA, INHBA, INHBB, INS, IQCN, IRF1, IRS2, JDP2, JOSD1, JPT1, JUN, KATNAL2,
KIF1C, KIF3C, KLF10, KLF2, KLF4, KRTAP17-1, LAMB2, LGALS13, LGALS7, LINC00382, LINC01291, LOC100128993, LOC100506100, LOC100507521, LOC613037, LPCAT1, LRP1, LRRC41, LYSMD1, MAN2B2, MAP3K9, MDC1, MDFI, METAP1D, MGP,
MRPL16, MSX2, MT1X, MUC16, MXD1, MYC, MYLIP, MZT2B, NAA60, NAB2, NAXD, NDRG1, NGB, NLRP6, NSMCE3, NSUN2, NT5E, OR2A14, OR4A15, OSBPL2, PAGE4, PATE1, PATE2, PDHA1, PERP,
PES1, PFKFB3, PHLDA1, PIM1, PIM3, PIP4K2C, PITPNA, PKP3, PLEKHA6, PLK3, POLL, PPIA, PPL, PREX1, PRICKLE2, PROCA1, PRR35, PRSS22, PTGFRN, PWP2, PXDN, QSOX1, RAB13, RAB15, RASD1,
RBM33, RBP5, RCSD1, REM2, RETREG3, RHOB, RICTOR, RIOX1, RMDN3, RNF186, RNF215, RNF44, RPL31, RPS4Y2, RRS1, SACK1F, SARS2, SCN4B, SEPHS2, SET, SETX, SFPQ, SH2B1, SHISA2, SHLD1,
SIK1, SLAMF8, SLC16A11, SLC17A1, SLC24A3, SLC30A1, SLC47A2, SLC6A13, SLC6A18, SLC7A1, SLC7A5, SMAD3, SMAD7, SNAPIN, SNF8, SNHG15, SNORA70, SNORD22, SNORD4A, SOCS1, SPEG, SPPL3, SRF, SRSF5, STC2,
STK11, STK35, STRIP1, SULF2, SYTL4, TCAP, TCEAL5, THBS3, TIE1, TINAG, TIPARP, TLE1, TMEM44, TMEM63B, TMPRSS2, TNFRSF21, TOR1A, TP53RK, TRIB1, TRIM49, TRMT6, TRPS1, TSKU, TUBB2B, TXNIP,
UBAP2, USP35, VAMP2, VASN, VCX3B, WDR81, YJU2, YWHAG, ZBTB3, ZDHHC22, ZNF317, ZNF366, ZNF557, ZNF579, ZNF750, ZNF768, ZNHIT2

Down-regulated or lower (308):
DIPK2A, CLK4, SACK1B, PHPT1, TOP2A, TATDN1, ZBED8, CWC27, COG6, ABHD10, CRYBA1, NPAT, STXBP3, ATAD2, ECT2, CALM2, G2E3, EEA1, NMD3, CDKN3, THAP12, BAZ2B, CUL2, UCHL5, KCNK12,
ICAM3, FCHO2, CCDC170, SUB1, FHIP2A, HLTF, TERC, GPAM, SLC35A3, TTC33, BNIP3, LIN9, CRBN, TAOK1, SPIN4, ACADM, ELMOD2, MIX23, CHD1, NOL8, SSX2IP, HSPA14, MGAT4A, MRPL47, CKAP2,
RNU11, WDFY1, THAP6, C19orf33, COPB1, ANKRD49, CPNE3, RNF138, PUM3, OTUD6B, COPS4, OSTCP2, NDC80, ZNF679, MIS18BP1, FBXO5, PPWD1, H2BC9, NECTIN3, MED21, MMADHC, VIRMA, GPR160, IDE, ZNF573,
UQCC2, CD58, SH3D19, TMEM126B, STAU2, CEP44, LRRC49, HMMR, STK3, LIMA1, TRAPPC8, DCP2, FSAF1, VBP1, NOL11, AQP12A, CDC5L, CHMP5, ANKRD46, ARID4A, TTC14, EIF2A, PSMC6, KLHL28, CEBPZ,
HAUS1, ZBTB33, ZRANB2, FZD6, PREPL, MAD2L1, SLC25A36, CHMP2B, PCMTD1, MPP7, MSANTD4, RBM12B, GSKIP, TC2N, PDCL, TXNDC9, BLM, DDX18, CRYZ, TMEM135, CCDC167, TFPI, PAPOLA, SGO1, TMEM160,
RSBN1, C5orf34, TMEM117, COMMD8, LAMTOR3, PUM2, LEMD3, RAD51AP1, CDK1, KIF20B, FAM111B, RSRC1, GAS2L3, NUDT14, RBIS, ASPM, PPP4R3B, SCAMP1, HDIP1, MRPL42, FLRT3, IPO11, TMED7, ACTR6, RND3,
PDCD10, LSM8, LARP7, ZNF281, ABRAXAS2, MND1, RIOK2, MASTL, LGALS1, VAMP7, RP2, SYNE3, KIF15, KRT81, UPF3B, CMTR2, ANLN, GGH, SYDE2, BORA, TENT5A, TBC1D31, MBIP, MZT1, SPDL1,
IFIH1, SNX4, DPY19L4, SIX4, NOC3L, CCNC, ZWILCH, ZMYM1, HAT1, EAF2, ITGB3BP, ANAPC10, IFT25, CTDSPL2, SLC39A10, MRPL50, CENPQ, USO1, ZUP1, PIGK, OSBPL8, CAPZA2, PPP1R3C, PHF7, NDUFB3,
DPM1, RLIG1, ANKRD50, ZDHHC21, RNGTT, CEP152, SLC35A1, DLGAP5, TTK, BTG2, BTAF1, TMX1, USP16, C5, ATG5, COPS2, ALKBH8, SNX16, RB1, ERGIC2, COMMD10, FOXN2, COBLL1, IER3IP1, PNN,
ZMYM2, MARCHF7, RSL24D1, GIN1, RPF2, WBP4, TRAM1, MRPL1, SCOC, SIRT1, IFTAP, TMED5, CENPK, PLEKHA4, DHX29, CUL4B, HSF2, SOX2, MYCBP2, CUL5, ELF2, DNAJC13, PFDN4, CHD9, VTA1,
H4C12, TFAM, IRAK1BP1, OXR1, GPATCH2, FAR1, ANXA1, SNORA33, ASF1A, ZNF148, WDR75, CDCA2, UFL1, BARD1, DEK, KRT7, HIGD1A, SRP9, ACTG2, BMI1, PHACTR2, BROX, KRCC1, PHC3, EIF3E,
ENPP4, ETFRF1, PHIP, NUCB2, SF3B6, IMPA1, RBM25, RIMS3, UQCRBP1, PARPBP, SPATA17, USP38, TNFRSF11B, GMFB, NDFIP2, ACER3, MICU2, FEM1C, NECAB1, RAB10, CYB5R4, RPPH1, GLCE, ENY2, RAD21,
SPCS3, ORC3, ARL5A, MTBP, PNPLA8, NSA2, MTF2, TAX1BP1
